Organism: Homo sapiens
Source: CM4AI KOLF21J CRISPRi Gene Perturbation Atlas, Harmonizome

Up-regulated genes (301):
A3GALT2, ABI3, ACADL, ACKR1, ADAM7, ADAMTSL5, ADAT3, ADGRD1, ADRB2, ADTRP, AMTN, ANKRD34A, ANKZF1, ANXA6, APOC2, ARID1B, ARID4B, ARSF, ASAH2, ASCL2, ASCL5, ASDURF, ASIC3, ASPA, ATP13A4,
ATP6V0A2, AURKC, AXIN1, BIRC3, BIRC7, C10orf67, C12orf60, C13orf46, C1orf146, C1orf162, C3orf80, C7orf25, CA5A, CALCB, CALR, CAPN14, CAPN5, CARD18, CCDC83, CCNJ, CCR6, CCSAP, CD177, CD300A, CD5,
CD7, CDCA7L, CDCP2, CDH5, CDKN2B, CDV3, CEACAM8, CEP170B, CFAP45, CFAP65, CHST5, CKM, CLCNKB, CLDN22, CLDN9, CLEC3A, CNTNAP4, COL11A2, COL9A2, COLEC10, CPLX3, CPN2, CREB3L2, CST7, CSTL1,
CTNNA1, CTSE, CTXND2, CWC15, DHFR2, DHRS7, DNAJB8, DRC7, E2F1, EBF2, EFCAB11, EIF3F, ELK3, ELP4, EMP1, ENPP1, EPPIN, ERN1, ERVW-1, ETNPPL, EXT1, F13A1, F2RL1, FABP12, FAM153A,
FAM161B, FAM174B, FAM181B, FAM186B, FAM204A, FDX1, FETUB, FNDC9, FOXK2, GALNT11, GALNT13, GALR3, GARIN5A, GCGR, GFM1, GJB6, GLUD2, GNA15, GNG12, GON4L, GPC3, GPR12, GPR55, GPRASP3, GSC,
GYS2, H1-8, HES4, HMGCS2, HS3ST1, HSF4, HSP90B1, HTR2A, HYCC2, IFT54, IL17C, IL26, IL2RG, IL33, IL36B, IL4I1, IMPA1, INO80, INSL6, IQUB, IRAG2, IRX4, IZUMO1, KCNN2, KRT20,
KRT8, KRT86, LAMB4, LCLAT1, LCNL1, LGALS12, LHB, LILRB3, LIPC, LMX1A, LOXL4, LRRC26, LYNX1, LYPD6, MAPK8IP2, MBOAT4, MCCD1, MCTP1, MEP1B, MLC1, MLIP, MLN, MMP3, MS4A1, MS4A4E,
MSC, MTIF2, MUS81, MX2, MYLK2, MYO1A, MYOZ2, NANP, NARS1, NEDD4L, NFE2, NLRC5, NLRP3, NOTCH4, NPAS4, NR3C2, NR5A1, NT5DC4, NUBPL, NXNL1, OBSCN, OR10A2, OR52P1, OR5H14, OR9H1,
OSR2, OTOS, P2RX1, P2RY6, P4HA3, PABPC1L2B, PALLD, PC, PCDHA1, PCDHGB3, PDF, PGA5, PLAAT4, PLGLB2, PNMA5, PNPLA1, POMC, POTEI, POTEJ, PRH2, PROX2, PRPH2, PRSS53, PSD2, PTGFR,
PTPN9, QRFP, RAPSN, REM1, RHEB, RNASE9, RRAD, RSPO1, RTL9, S100B, SAGE1, SAP130, SCEL, SCG5, SCN10A, SDR9C7, SEL1L2, SETSIP, SIGLEC7, SIX6, SLC1A5, SLC25A41, SLC5A1, SLC7A5, SMIM17,
SNAP25, SPDYE8, SPG7, SPMIP3, SRRT, STAB1, STING1, STRA6, STYK1, SYCP2, SZRD1, TAF12, TAFAZZIN, TARM1, TBC1D26, TBC1D28, TBX3, TECRL, TELO2, TEX19, THEM6, THSD1, TLR4, TM2D2, TMCO5A,
TMEM184A, TMEM184C, TMEM238L, TMPRSS3, TOM1L1, TPTE, TRAPPC10, TRIM49B, TRIM55, TRMT10A, TUBAL3, TXNDC8, UBE2U, UFSP2, USP36, UTS2B, VWA3A, XPOT, ZBTB16, ZC3H11C, ZFR2, ZNF534, ZNF540, ZNF556, ZNF816,
ZPLD1

Silenced gene: DHODH
